Mbnl2 Binding Sites In Hippocampus From Myotonic Dystrophy 2 Patients Vs Healthy Controls GSE68890
Homo sapiens, Enrichr library HDSigDB Human 2021

Study: GSE68890
Set type: gene signatures collected for Huntington's disease research
Resource: https://www.hdinhd.org/

Genes (90):
- TBC1D32 (TBC1 domain family member 32)
- ATG10 (autophagy related 10)
- P2RX7 (purinergic receptor P2X 7)
- RPS6KA6 (ribosomal protein S6 kinase A6)
- PAX6 (paired box 6)
- HDGFL1 (HDGF like 1)
- MCF2 (MCF.2 cell line derived transforming sequence)
- PSAT1 (phosphoserine aminotransferase 1)
- CD44 (CD44 molecule (IN blood group))
- TC2N (tandem C2 domains, nuclear)
- TRIM59 (tripartite motif containing 59)
- PAM (peptidylglycine alpha-amidating monooxygenase)
- PCYOX1 (prenylcysteine oxidase 1)
- GABRA3 (gamma-aminobutyric acid type A receptor subunit alpha3)
- CLSTN2 (calsyntenin 2)
- CCT8 (chaperonin containing TCP1 subunit 8)
- KCNIP2 (potassium voltage-gated channel interacting protein 2)
- GYG1 (glycogenin 1)
- RBX1 (ring-box 1)
- DUSP6 (dual specificity phosphatase 6)
- COPS2 (COP9 signalosome subunit 2)
- TREX1 (three prime repair exonuclease 1)
- TIAM1 (TIAM Rac1 associated GEF 1)
- UNC79 (unc-79 subunit of NALCN channel complex)
- XRCC5 (X-ray repair cross complementing 5)
- ARL15 (ARF like GTPase 15)
- ZNF207 (zinc finger protein 207)
- ATP6V1H (ATPase H+ transporting V1 subunit H)
- SYT16 (synaptotagmin 16)
- EPHA7 (EPH receptor A7)
- SMARCA1 (SNF2 related chromatin remodeling ATPase 1)
- ALDOC (aldolase, fructose-bisphosphate C)
- KCNK1 (potassium two pore domain channel subfamily K member 1)
- SLC25A27 (solute carrier family 25 member 27)
- LSM4 (LSM4 homolog, U6 small nuclear RNA and mRNA degradation associated)
- KCND3 (potassium voltage-gated channel subfamily D member 3)
- OGFRL1 (opioid growth factor receptor like 1)
- MICU2 (mitochondrial calcium uptake 2)
- VPS26B (VPS26 retromer complex component B)
- DNAJB6 (DnaJ heat shock protein family (Hsp40) member B6)
- CXCL12 (C-X-C motif chemokine ligand 12)
- NR2F6 (nuclear receptor subfamily 2 group F member 6)
- KCNIP4 (potassium voltage-gated channel interacting protein 4)
- PRKCG (protein kinase C gamma)
- MICAL2 (microtubule associated monooxygenase, calponin and LIM domain containing 2)
- CAPZB (capping actin protein of muscle Z-line subunit beta)
- PSTPIP1 (proline-serine-threonine phosphatase interacting protein 1)
- MYLK (myosin light chain kinase)
- CLEC2D (C-type lectin domain family 2 member D)
- UBE2R2 (ubiquitin conjugating enzyme E2 R2)
- RAD1 (RAD1 checkpoint DNA exonuclease)
- GFM2 (GTP dependent ribosome recycling factor mitochondrial GFM2)
- ELMO1 (engulfment and cell motility 1)
- POT1 (protection of telomeres 1)
- ASCC3 (activating signal cointegrator 1 complex subunit 3)
- PDCD6 (programmed cell death 6)
- RFT1 (RFT1 glycolipid translocator homolog)
- HNRNPH2 (heterogeneous nuclear ribonucleoprotein H2)
- OTUD6B (OTU deubiquitinase 6B)
- ELFN1 (extracellular leucine rich repeat and fibronectin type III domain containing 1)
- NLRC5 (NLR family CARD domain containing 5)
- COPRS (coordinator of PRMT5 and differentiation stimulator)
- PCDH8 (protocadherin 8)
- RCOR1 (REST corepressor 1)
- HIF3A (hypoxia inducible factor 3 subunit alpha)
- KIAA0319L (KIAA0319 like)
- MAP3K4 (mitogen-activated protein kinase kinase kinase 4)
- MECOM (MDS1 and EVI1 complex locus)
- PEG3 (paternally expressed 3)
- CSPP1 (centrosome and spindle pole associated protein 1)
- SLC30A7 (solute carrier family 30 member 7)
- AGT (angiotensinogen)
- UBR7 (ubiquitin protein ligase E3 component n-recognin 7)
- SOS2 (SOS Ras/Rho guanine nucleotide exchange factor 2)
- SEPTIN10 (septin 10)
- AQP3 (aquaporin 3 (Gill blood group))
- PYGO2 (pygopus family PHD finger 2)
- SV2A (synaptic vesicle glycoprotein 2A)
- AKAP7 (A-kinase anchoring protein 7)
- POLR2A (RNA polymerase II subunit A)
- SEC22B (SEC22 homolog B, vesicle trafficking protein)
- ATP5PO (ATP synthase peripheral stalk subunit OSCP)
- TSG101 (tumor susceptibility 101)
- IRF2BP1 (interferon regulatory factor 2 binding protein 1)
- TMCC2 (transmembrane and coiled-coil domain family 2)
- LRRN1 (leucine rich repeat neuronal 1)
- DMWD (DM1 locus, WD repeat containing)
- ALS2 (alsin Rho guanine nucleotide exchange factor ALS2)
- RPL5 (ribosomal protein L5)
- OGFOD3 (2-oxoglutarate and iron dependent oxygenase domain containing 3)
